Set: GSE157282 0 V 1 DOXORUBICIN HUMAN
Species: Homo sapiens
Database: Enrichr library RummaGEO DrugPerturbations 2025
Study: GSE157282
Set type: genes differentially expressed after treatment with a drug or compound
Resource: https://rummageo.com/

Up-regulated or higher (1110):
LOC102724428 NSF HAS3 CDV3 TUSC2 INSM2 CABYR LRATD1 FURIN BBX PPP1R18 DUSP28 ZNF425 ELMO1 PBX3 LCMT2 AFTPH TRIM62 RARG PELI2 TMEM192 CSPG5 NR0B1 WRNIP1 TNFRSF10D
ZSCAN29 YAF2 PRSS23 DNAI4 MTRR SNAI1 MOCS3 BAG5 SMIM32 CHST11 SAMD8 GRHL1 PROCA1 FST HSD17B6 SMCR8 GLS2 SLC25A30 DENND10 SFMBT1 ACOX1 IL15RA RAB33B RGS17 SP8
FNBP1 SSTR2 DNAI3 SLC38A1 ERO1B SLC43A1 ELOVL4 ZNF79 GTF3C5 BUD23 TOR1B HNRNPC GJB2 LCA5 DNAJB4 C21orf91 CDNF SERPINB5 C4orf46 PARP10 SEC14L2 PRR30 LMX1A SOWAHB RPS6KA5
LGALS12 JADE3 ZBTB7C CCDC88C ARFGAP1 NT5C3A FAM86B1 SMIM14 EPHA4 VDR YPEL5 CYP1B1 INSM1 LBX1 ADAM17 NRG1 OLIG1 VWCE ALPG LPIN2 RAI2 DDX56 B4GALT1 ADAM15 ITIH2
SART3 CHRM3 ZNF689 GFRA1 KDM2B GNL1 GDF9 DDB2 PRNP S100PBP LBHD2 TMEM130 PRKCE PITX2 ZNF37A TLE3 HSPH1 GNG4 FDXR ILRUN FASN SPATA13 LAMTOR2 LRRC38 TENT4A
EPB41L5 SLC5A3 EN2 FGFR2 MYT1 CLCA2 TTC39B AKAP14 WBP4 TRAPPC14 NAA50 RECQL ZNF584 IKZF1 SGMS2 TP73 FOXL2 RTL5 OAT CGN ENPP1 MICAL1 RHBDD3 EEIG1 AP3B2
SPATA18 INAVA PIGT RND3 ATG12 PTPN1 KHDC1 ZGLP1 NAGA ITGA6 TMEM243 SERPINI1 NFIL3 MPZL1 NADSYN1 EGR1 DEPDC7 FZD7 ZBTB41 CHST2 TGIF2-RAB5IF PPM1L BCORL1 BLZF1 GALR2
CLCN2 CD274 SLC16A10 TGIF1 WDR20 CELSR2 OVOL2 CCDC85A TMC8 CHI3L2 GDAP2 GIT1 TMEM64 RASL11A ASB6 ACKR2 DHRS11 FAM53B ANKHD1-EIF4EBP3 SOX9 MRTO4 PTPN5 UBTD1 PMAIP1 METTL21A
SDC4 MAP3K9 RBM24 CSRNP1 CCDC17 FOXA3 LEAP2 ATP11B IPMK SH3RF1 TEX14 ZNF536 CDX2 LRRC4 GOLM1 IRAK3 PER1 LONRF3 PPFIA3 DEGS2 TGFB3 SLITRK3 IL17RB MAPK14 FAM86B2
TPM3 EFHD1 ZNF101 INSYN2A NIPAL1 EFCAB5 HMCES GJB6 ISM1 MAN2A1 ZNF687 MDGA1 ZMYND15 C10orf88 AMIGO3 USP36 GPR150 KLHL15 RFX3 CDKN2D HSPA6 B3GNT5 SCML1 SLC25A25 HCN3
CABLES1 TEX30 BECN1 ING1 SALL3 PSMB11 PRDM5 USP49 VDAC2 ITGAM B4GALT6 SCAMP1 MTNAP1 PELI1 CNOT8 SLC6A6 CDIP1 L3MBTL3 WIPF1 TLK2 GATA3 HOXD8 NHERF1 ADAMTS5 CBX4
TMEM63B TRIM7 NELL2 ENOPH1 ABHD17C TMEM217 GNAI1 MRAP2 ATG13 ZNF860 H2BC11 NIN NKAPD1 FAM89A MAP3K1 KDM2A NOPCHAP1 METTL13 TLX1 NPY COMMD3-BMI1 H2BC18 SLC35C1 PDK4 SAP30
PRG2 FOXQ1 TEX54 KMT2B PIK3R3 PDE5A C1orf52 NT5DC3 TRAPPC2L CHCHD7 H2BC14 SELENOI LOC102724023 LSM14B PGM2L1 ABHD15 MRPS34 ZFAND2A RUBCNL NCEH1 ZBTB2 ZBTB11 CEP57 CLSTN1 PCDHA4
RORB KL CCNA1 NFYB FOXR1 F8 ATF3 GFPT2 FOXD3 TUBB3 NPPC UGCG CDR2L GMCL1 PABPC4 C12orf60 CHRFAM7A CYP26A1 CCP110 ANKRA2 C1GALT1 STK40 ICAM1 MCOLN3 SLC30A1
SULF2 H2BC15 SLC43A2 GLIS1 NIP7 SERTAD4 CACNA2D1 ALPK3 MAFB NKX2-2 FERMT3 RNF217 ZBTB10 PPY GPR137C CDO1 RHOBTB1 DUSP4 POC1B MON1B GDF7 ULK1 ATOSA CCM2 HLA-B
C6orf52 GTF2B TMEM87B QRICH2 B3GALNT2 OR2B2 MCF2 TNFRSF21 RREB1 COLGALT2 CLDN1 BNC1 CD83 SAP30BP YTHDC1 HPGDS AKAIN1 WDR47 MAN2A2 SOX8 OSTF1 ILF2 RUSC1 MAPK8 CYB561A3
WDR46 SLC25A38 PTGR3 POLR2K ALG11 DRC8 MCIDAS ZC3H12A OTX1 USP17L2 PPP1R26 DAB2 ZNF668 CCNL2 FOXF1 SLC25A47 BRD2 PMEPA1 EGFL7 SLC39A6 MEX3B TTC9 PITX1 DSEL JOSD1
CD59 TJAP1 M6PR SPECC1 BAIAP2 FGF19 COCH BEAN1 TCF7 CACNG2 INSYN1 H2BC4 ACHE RGMA CAB39 E2F3 ZCCHC12 CFAP53 FBXO11 AQP3 PDGFB LANCL2 STXBP1 RHBDD2 AP5M1
ATP1B3 NOC2L TWNK PTX4 CDK19 GPD2 SOWAHC WDR81 BEND7 ITPKB KCNA2 NLRP10 NRCAM SLC25A39 SCLY PCK2 SLC9A5 LPXN RABEPK B3GLCT KRR1 NCR3 C2orf42 SPSB2 GRN
GPR143 ACTL6A TMEM158 PRDM2 SLCO5A1 INHBB PRODH IGFL3 LBX2 MCOLN1 MSL2 ZFYVE27 KDSR GFOD1 LONRF1 SPDYA BZW1 CDKN2B CTSV FLT3 BATF3 ZNF367 VSIG10L HMX2 RB1CC1
MEIG1 SLC16A14 CYBRD1 ROM1 AOC2 CRY1 PIGW SIX1 ARHGEF26 FBXL18 RANBP9 GADD45B P2RY1 HBP1 MN1 RBM46 SMOX PIK3C2A RNF103 RUMY2 PKD2L1 CYLD MAF TMEM178B EGFR
SLC71A2 DNAAF6 GALNT2 FOSL2 SELENOK SHBG REST ARFIP1 EGR3 MAN1A1 BNIP5 TESK2 AP1AR HOXB9 SERPINE2 RBCK1 ITGA5 POLR1D NPBWR1 MAP1LC3B2 TBC1D12 GALNT15 KLHL28 IRF7 CFAP43
STRA8 SYVN1 PTBP3 SLC16A6 NEK8 FOXP4 TPTEP2-CSNK1E GINS3 ASF1B NANOS2 ITGB8 CATSPERD LEMD3 SOS1 VCPIP1 SEPTIN8 TFEB MSANTD2 WWC1 LETM2 PRKRA NUAK2 STXBP5 DCXR ITPKA
FYB1 ZIC2 TKTL2 EPOP ZNF395 SLC5A6 NHLH1 ORC4 CDK2AP1 PIP4K2C UBL3 LMO2 ETNK1 ZNF90 POLE3 RCOR1 TMEM230 DHX38 NTN1 ADRB1 CFAP119 THRB BMP8A VAV3 FOXB2
FCRLB RETREG3 EFCC1 ARF5 TUBGCP4 JSRP1 TMEM51 HELT SERINC2 UTP23 HEXIM1 TLE4 HSD11B2 ATP6AP2 PTPN14 GNA13 VSIG2 FAM174A IL13RA1 OGFOD1 IGSF8 TGFA ST8SIA6 ETF1 GATA2
NOTCH1 GPR83 CXCL1 ABTB3 QPCT YWHAH KNTC1 LIFR MACO1 TFPI2 TRAK1 MKX SYT6 VAX1 GSTCD GRM8 DGKE PHLPP1 STIMATE-MUSTN1 ALDH1A3 KIAA0040 ARHGAP21 RECQL4 EIF2B2 LRWD1
SIX2 ZNF654 IRX6 RAVER2 MICB RET ZNF319 ANKRD37 NKX3-2 TASOR CHST15 PTCH2 CCDC177 VASN RRAGC OSGIN2 LPAR1 BCAR3 H2AC19 MATN4 LEF1 H3C7 HAP1 RMI1 SIX6
NR2F2 PRAG1 MTCL2 EMX1 SOX18 TNXB TMEFF2 FOXO4 ACER2 CDC42EP4 MERTK ZNF277 EPAS1 DIO3 EDEM1 NMD3 SLFN5 TDRD7 LIME1 SLC16A9 FAM131B TRIM71 STIM1 TMIGD1 ERN1
RASGEF1B TIPE3 DLL1 FOXO3 PDZD8 PDE10A PNLDC1 C9orf43 ZSWIM6 KBTBD4 CRAMP1 NUDT19 FMNL2 DDX49 TCF7L1 TSTD1 CRH PLPP6 GAD1 HOXD1 USP1 GAB3 SCN4B DLK2 KCNA1
TRHR MGAT4A CENPT PHF21B NADK2 RAB31 EFHB DHX37 THAP10 RALA SHISA2 CPNE2 ZC3H12D OPN3 MAP1LC3B TRIM36 CA8 ADGRF3 ZNF416 HEY1 GABRB2 NMNAT1 ERVMER34-1 GDNF SPRY1
CCNYL1 GRB10 RASSF2 ZDHHC9 OVGP1 ING3 ZNF597 HABP4 ANXA4 SNTB2 COLEC11 DUSP6 KCNJ12 BMAL1 PKLR MYCL WNT9A RCC2 SLC25A19 CCT8L2 KLF10 SYNJ1 CCDC137 N4BP2L1 CCDC27
SCD5 IL7 BAZ1A ARL15 CHD6 TAF3 MTRF1L H4C15 SLU7 TAX1BP1 UBP1 TNFRSF10A ZNF646 CEP85L DEDD2 ACLY CHST14 P3R3URF-PIK3R3 MORC3 ZIC5 SGTB STK17B CGAS HIVEP2 RAB11FIP4
ARPC5L CEP43 OTULINL PGR POU2F1 SLC37A1 CDKL5 DNAJB9 CCNJ SFRP2 WHAMM COLEC12 CDR2 PAQR4 MKLN1 UBASH3B KCND3 CRYL1 TMEM164 F12 SFMBT2 SPESP1 NFATC4 PARP8 ACOT7
ZNF423 PLPPR5 INA CDK5R1 CPEB1 TP53 TMX3 CRTAC1 ZBTB8A FOXA1 CBFB TRAF3 MFSD6 KCNK10 MED26 KLLN ARL6IP1 RTN4R EXD1 DDAH1 EOMES DKKL1 PYCR2 DNAJB14 GALNT3
ADAD2 CLIP4 PGM3 HUNK GCH1 GPRC5C TBX3 TLE1 ZC3HAV1 DDX24 MXD1 PFKFB2 RHOU BMP6 PPP1R8 OSBPL6 UBTF AXIN2 COBLL1 DRC10 PHAF1 DHX33 SPSB1 FUCA1 RFPL1
RGCC STAT1 SUFU SLC9A1 FAM107B H2AJ CCNO TBC1D2 CXCL10 UHRF2 MYO10 SEMA3E RSRP1 BAHD1 C2CD2 NLRP3 MOGAT1 IGSF22 PCDH17 WNT3A ZBTB22 SLC35G2 C6orf120 H2AC11 RUNX2
NKG7 SALL4 SMAD3 CPNE7 PIGS ULBP2 PLEK RABGEF1 SWAP70 PRDM8 SPRY2 KCTD13 TRMT10A ERAS DDOST NDNF CIB1 PDE4A CREBRF TPBG NXT2 CLDN5 CYP7A1 SATB2 TLCD1
THAP1 CORO2A CCDC71L H2AC4 TBCC DEPTOR CEP170B SPATS2L H2AC25 RHBDL3 FGFR1OP2 NR2E1 RNF39 HAPSTR1 PRPS2 RFLNB CSTF3 USP27X OAZ3 CCSAP RGS20 ITPR1 ZIC3 SOS2 EPHA2
KCNB2 RUNDC3B DLX2 ZNF398 CEP19 GALNT14 FNIP2 CA2 TMOD3 GADD45A USPL1 PCSK6 CSNK1G1 EEF1AKMT4 PANK2 GBA2 JAM2 ATG101 TMEM43 POLR1G UBE2QL1 SLC8A2 ZKSCAN5 SLC6A15 ATP6V0B
E2F7 TSGA10 CGB8 GARIN1B CCNG2 ALDH1A2 GPR55 SLC25A28 TMEM61 OSTM1 STIM2 MELTF FAM117A CCAR1 RILPL2 ULBP1 XAB2 SIX4 JUP SAXO1 ADPRM SLC66A1 IRF1 TSHZ3 MARVELD2
GINM1 TENT4B AHCYL1 DLL4 TMEM269 TMCC2 OVOL1 BCL2L11 GPR161 ZNF703 FHDC1 HLA-E DPEP2NB HAPLN3 EAF1 GNA14 ATP2B1 RGMB BEGAIN FOXI2 FAXC WHRN USP15 NTN4 TET3
RASD1 RUNX1 SLC26A8 THRSP RPS6KB2 RNF139 CLSTN3 MBOAT7 MMD EGR2 BSDC1 WASF1 CCDC184 FOXF2 ZNF433 CDKN2AIP EPHX1 FOS GNAQ GCNT4 IRF3 YRDC FOXB1 MEX3C STK35
ATP6V1G1 YME1L1 CITED1 B2M FBXL6 UBE3B SALL1 POU3F2 HSPA4 RNF152 KCTD9 AK1 GNAL NAPB RBM15 GOLGA7B MFAP3L SLC25A21 OTUD4 PIGG PCSK5 RGS16 NDRG1 WDR82 BORCS6
SETD7 LHFPL7 FUT3 MYO1E ARL4C NOP16 ARHGAP20 HSPA4L LRRC8D ACSL1 TNFRSF10C SDSL TENT5C RASSF3 DAGLB RHEBL1 GRPEL1 EEF1AKMT3 ANKRD13A DNAJB11 PTPRG LRRN1 MCFD2 IRF4 PAQR9
HEPACAM2 ATP6V1A SETD1B RSPRY1 ATL2 ARAP2 NT5E TNFRSF10B MIS12 IL12A

Down-regulated or lower (1589):
AAR2, AARD, AARSD1, AASDH, ABCE1, ABCG2, ABHD10, ABHD16A, ABITRAM, ABRAXAS1, ABT1, ABTB1, ACACB, ACBD4, ACIN1, ACOT11, ACOT13, ACOT8, ACOX2, ACOX3, ACSF3, ACTG1, ACTR10, ACTR3, ACTR6,
ACVR1B, ADAT2, AFAP1, AFAP1L1, AFG1L, AFG3L2, AGPS, AK2, AKAP13, AKAP6, AKAP7, AKAP9, AKR1A1, AKR1C3, ALAD, ALDH18A1, ALG1, ALG5, ALKBH3, ALKBH4, ALKBH8, ALPK3, AMACR, AMZ2, ANAPC10,
ANAPC4, ANKEF1, ANKRD1, ANKRD13C, ANKRD36, ANKRD36B, ANKRD50, ANKRD52, ANP32A, ANXA7, AP1M1, AP3S2, AP5S1, APBA3, APBB3, API5, APIP, APOBEC2, APOBEC3B, APOL2, APOO, APPL2, ARAF, ARAP1, ARAP3,
ARFIP2, ARFRP1, ARHGAP18, ARHGAP19, ARHGAP4, ARHGEF1, ARHGEF10L, ARHGEF39, ARL14EP, ARL2BP, ARL3, ARMC6, ARMC7, ARMC9, ARMCX4, ARMCX5, ARMCX5-GPRASP2, ARMH3, ARPC5, ARPIN-AP3S2, ARRB2, ARTN, ASB13, ASB16, ASB2,
ASCC2, ASL, ASPSCR1, ASTE1, ATAT1, ATG10, ATG4C, ATG7, ATP1A2, ATP1B1, ATP5F1D, ATP5MF-PTCD1, ATP5PO, ATXN7L1, AUH, B3GALNT1, B9D1, BACC1, BAK1, BARD1, BBS2, BCAS2, BCL2L1, BCS1L, BIRC5,
BKGD, BLM, BLOC1S5, BNIP1, BORCS7, BRAT1, BRCA1, BRD3OS, BRF2, BRINP3, BRME1, BTBD8, BTF3L4, BTN2A2, BUB1B, C12orf76, C14orf180, C15orf40, C16orf95, C17orf113, C17orf75, C19orf44, C19orf47, C1GALT1C1, C3orf18,
C5orf24, C5orf34, C5orf63, C6orf47, C8orf48, C8orf88, C9orf78, CA14, CAB39L, CABIN1, CACFD1, CACNA1C, CACNB1, CACNB2, CALM1, CAMK1, CAMK2A, CAND2, CAPZA2, CASC3, CASP9, CBR1, CBX1, CBX8, CBY1,
CCBE1, CCDC106, CCDC107, CCDC160, CCDC169, CCDC28B, CCDC34, CCDC43, CCDC8, CCDC91, CCHCR1, CCNA2, CCNB2, CCNC, CCNDBP1, CCNG1, CCRL2, CCT3, CCT4, CD244, CD58, CDC26, CDC27, CDC6, CDC73,
CDCA7, CDCA7L, CDK20, CDK4, CDK7, CDKN3, CDPF1, CENPC, CENPE, CENPF, CENPI, CENPK, CENPM, CENPU, CENPVL3, CENPW, CEP131, CEP135, CEP15, CEP192, CEP20, CEP290, CEP295, CEP41, CEP57L1,
CEP70, CEP72, CFAP20DC, CFAP410, CFDP1, CGNL1, CHAC1, CHAF1B, CHCHD5, CHCHD6, CHEK2, CHFR, CHLSN, CHMP4B, CHRAC1, CHRM2, CHTOP, CIAO1, CIAO3, CIAPIN1, CIBAR1, CINP, CISD2, CKLF, CKLF-CMTM1,
CLCNKB, CLDN12, CLIC1, CLN3, CLN5, CLNS1A, CLPP, CMC2, CMKLR2, CMYA5, CNKSR1, CNN2, CNOT10, CNOT7, COA3, COASY, COG2, COG7, COMMD2, COMMD3, COMMD7, COMMD8, COMMD9, COPS4, COPS7B,
COQ3, COQ8B, COQ9, CORO1C, COX16, CPLANE2, CPNE5, CREB1, CREB3L4, CREM, CRLF3, CRYZL1, CSNK2A2, CSTF2, CTNNBL1, CTNND1, CTPS2, CTSO, CUEDC2, CUL5, CUTC, CWC22, CWC27, CWF19L1, CXXC4,
CYP27A1, CYP51A1, DAAM2, DCP1A, DCPS, DCTD, DCTPP1, DDAH2, DDRGK1, DDX1, DDX10, DDX11, DDX17, DDX20, DDX52, DEK, DEMA1, DENND6A, DHCR7, DHODH, DHRS12, DHRS9, DHRSX, DHX30, DHX40,
DIABLO, DIP2B, DIPK1A, DIPK1B, DIS3L, DISP1, DIXDC1, DLAT, DLC1, DLGAP4, DLGAP5, DNAAF4, DNAH14, DNAJA3, DNAJC14, DNAJC15, DNAJC19, DNAJC7, DNALI1, DNMBP, DNMT1, DOK7, DPF1, DPH1, DPH5,
DPH7, DPM3, DPY30, DRC9, DSN1, DTD1, DTL, DTWD1, DTX3, DTYMK, DUS2, DUS4L, DUSP12, DYNC2I2, DYNC2LI1, DYNLT2B, E2F6, ECD, EEF1E1, EEFSEC, EFCAB7, EFL1, EHD4, EHHADH, EHMT1,
EHMT2, EIF2B3, EIF2B4, EIF2D, EIF3M, EIF4E2, EIF4EBP1, EIF5A2, ELP6, EMC4, EMC9, EME1, EML1, EMP2, ENG, ENOX1, ENPEP, ENTPD1, EPN3, ERBB4, ERCC4, ERCC8, ERG28, ESCO1, ESS2,
ETFB, ETFBKMT, EXD2, EXOG, EXOSC2, EXOSC5, EXOSC7, EXOSC8, EXOSC9, EXTL1, EYA1, EZR, FAABTP, FAAH2, FADS2, FAIM, FAM114A1, FAM204A, FAM217B, FAM241B, FAM3A, FAM50B, FANCA, FANCI, FANCL,
FARSB, FASTKD1, FASTKD2, FAXDC2, FBLIM1, FBXL2, FBXO16, FBXO27, FBXO4, FCMR, FERRY3, FGF7, FGL2, FIGNL1, FILIP1, FIP1L1, FITM1, FKBP15, FKBP2, FLRT3, FLYWCH2, FMNL3, FN3K, FN3KRP, FNBP4,
FPGT, FPGT-TNNI3K, FRA10AC1, FRMD3, FRMD4B, FRMD5, FRY, FSD1L, FUBP1, FUOM, FXN, FZD2, G0S2, G2E3, GBGT1, GCA, GCFC2, GCNT2, GDF2, GDPD1, GEMIN2, GEMIN6, GEMIN7, GET4, GLOD4,
GLYAT, GMPPA, GMPR, GOLGA1, GOLGA6L22, GOLPH3L, GON4L, GPAM, GPATCH11, GPN1, GPR162, GPR180, GPR183, GPR37, GPRASP2, GPRC5B, GPRIN3, GPSM2, GRK5, GSPT2, GSTP1, GTF2H3, GTF3C3, GTPBP3, GVQW3,
GYPC, H1-0, HACL2, HAND2, HAUS5, HAUS7, HAX1, HDAC1, HDAC5, HDAC8, HDDC2, HDDC3, HDGF, HDHD2, HEATR6, HELLS, HEMK1, HEMK2, HEY2, HIKESHI, HILPDA, HINT2, HJURP, HLA-DRB3, HLCS,
HMBS, HMGCS1, HMGN1, HMGN4, HNRNPR, HOOK1, HOXB5, HPS4, HRH2, HRNR, HSD17B11, HSD17B8, HSPB2, HSPBP1, HTD2, IBTK, ICA1, ICMT, ID3, IER3IP1, IFI16, IFIT1, IFIT5, IFNAR1, IFNAR2,
IFNLR1, IFRD2, IFT22, IFT27, IFT38, IFT52, IFT56, IFT74, IFT81, IFT88, IGF2BP2, IKBKE, IL17RC, IMPACT, INF2, INHBA, INTS14, INTS2, INTS7, IQCC, IRF6, ISCA2, ITFG2, JMJD1C, JPH2,
JPT2, KALRN, KAT14, KAT5, KATNBL1, KCNA5, KCNJ5, KCNJ8, KCNN4, KCTD10, KCTD18, KCTD20, KCTD7, KDELR3, KDM8, KDR, KHK, KIAA0513, KIAA1217, KIAA1586, KIF16B, KIF18A, KIF18B, KIF21A, KIF23,
KIF26B, KIF2C, KIFBP, KIFC1, KLHDC3, KLHDC8B, KLHDC9, KLHL20, KLHL3, KLHL30, KLHL31, KLHL38, KLHL9, KMT2E, KRABD2, KRCC1, KRI1, KRT10, KRTCAP2, KXD1, LAD1, LAGE3, LARP7, LDAH, LDLR,
LDLRAD4, LEPROTL1, LIX1, LIX1L, LMBRD1, LMF1, LMNB2, LMO3, LMOD2, LMOD3, LNX1, LRATD2, LRCH3, LRIG2, LRIG3, LRMDA, LRP12, LRRC10, LRRC2, LRRC20, LRRC27, LRRC39, LRRC45, LRRC49, LRRC55,
LRRC58, LRRN4, LRRTM3, LSM10, LSM14A, LSM2, LSM3, LSM5, LSM6, LSMEM2, LUC7L2, LXN, LYPLA1, LYPLAL1, LYRM2, MAD2L1, MAGEF1, MAGI2, MAGOHB, MALSU1, MAMSTR, MANBAL, MANSC1, MAP2K6, MAP2K7,
MAP3K13, MAP4K2, MAPK1IP1L, MARCHF7, MBD4, MBIP, MBTPS2, MCAM, MCC, MCM10, MCM3, MCM5, MCRS1, MDM4, MDP1, MEAF6, MEAK7, MECP2, MED20, MED21, MED22, MED7, MED9, MELK, MESD,
METTL16, METTL17, METTL2A, METTL5, MGAT4C, MGST2, MIA3, MICAL3, MIER2, MIIP, MIMS1, MINDY1, MINK1, MIOS, MIPOL1, MIS18A, MIS18BP1, MISO1, MKKS, MKRN2, MKS1, MLH3, MLST8, MMAB, MMADHC,
MMUT, MNAT1, MND1, MOB3A, MOCS1, MON1A, MPHOSPH6, MPP3, MRGPRF, MROH7, MRPL1, MRPL11, MRPL12, MRPL15, MRPL16, MRPL17, MRPL19, MRPL21, MRPL23, MRPL24, MRPL3, MRPL30, MRPL35, MRPL39, MRPL4,
MRPL40, MRPL41, MRPL55, MRPL57, MRPS10, MRPS16, MRPS18B, MRPS18C, MRPS27, MRPS31, MRPS34, MRPS5, MRPS9, MSH2, MSL3B, MSMO1, MSRB1, MSS51, MTA3, MTERF2, MTERF3, MTG1, MTHFSD, MTLN, MTMR3,
MTMR9, MTO1, MTRES1, MTUS1, MTUS2, MTX2, MUTYH, MVB12A, MVD, MVK, MYADML2, MYDGF, MYG1, MYNN, MYOCD, MYRF, MYZAP, N4BP2L2, NAA20, NAA40, NAE1, NAPEPLD, NAPRT, NARS2, NAV1,
NBPF1, NBPF10, NBPF3, NCAPH, NCKAP5, NCKIPSD, NCOA3, NCOA5, NDC80, NDUFA12, NDUFA8, NDUFAB1, NDUFAF1, NDUFAF5, NDUFB7, NDUFC2, NDUFS4, NDUFV2, NDUFV3, NECAB1, NECAP1, NEDD9, NEK3, NEK4, NELFCD,
NELFE, NEMF, NFE2, NFKBIL1, NFKBIZ, NGLY1, NHLRC1, NHP2, NICN1, NIF3L1, NIPAL4, NLE1, NLRP2B, NME6, NME7, NOB1, NOD1, NOL7, NOL8, NOP10, NOX4, NPAS1, NPHP1, NPPC, NPRL2,
NQO2, NR1H2, NR1H3, NRSN2, NSFL1C, NSMCE1, NSMCE4A, NSRP1, NSUN4, NSUN5, NT5C, NT5DC1, NUBP2, NUCKS1, NUDC, NUDCD2, NUDT12, NUDT9, NUF2, NUMA1, NUP107, NUP133, NUP210, NUP37, NUP85,
NXPH2, OBI1, ODAM, OGG1, OMA1, OPA3, ORC3, ORC5, OSBP2, OSBPL5, OSR1, P2RX4, P3H4, PAFAH1B1, PAFAH1B3, PAG1, PAIP1, PAK4, PARP2, PARPBP, PATL1, PBK, PBX1, PBX2, PCDH20,
PCDHAC2, PCDHB7, PCGF6, PCYT1B, PDAP1, PDCD2L, PDE11A, PDE4B, PDK2, PEDS1, PEMT, PET117, PEX10, PEX11G, PEX2, PEX3, PFN2, PGAP2, PGBD1, PHACTR1, PHF20, PHIP, PICK1, PIERCE1, PIGB,
PIGH, PIGO, PIGY, PIH1D1, PIP4P2, PKIA, PKIG, PKN2, PKP2, PLAUR, PLCB2, PLCXD1, PLEKHA7, PLEKHG4B, PLEKHJ1, PLGRKT, PLK1, PLP2, PLPBP, PLPP7, PLRG1, PMM1, PMS1, PMVK, PNKP,
PNMA3, PNMA8A, PNPT1, POLD3, POLI, POLK, POLM, POLR1E, POLR1F, POLR3B, POLR3K, POMK, POPDC2, POPDC3, PPCDC, PPIL2, PPIL3, PPM1F, PPOX, PPP1CC, PPP1R12A, PPP1R12B, PPP1R21, PPP1R3A, PPP2R1B,
PPP2R5B, PPP2R5C, PPP5C, PPWD1, PRDM16, PRELID2, PRELID3B, PRICKLE1, PRKAG1, PRKAG2, PRKRIP1, PRMT5, PRMT6, PRMT7, PRPF38B, PRPF39, PRRC1, PRRT3, PRTFDC1, PRUNE1, PRXL2B, PSMA4, PSMA7, PSMC1, PSMC2,
PSMD11, PSMD14, PSMD5, PSMD7, PSMD9, PSMF1, PSMG3, PSPH, PSRC1, PTCD2, PTGIS, PTK2, PTP4A3, PTPMT1, PTPN2, PTPN21, PTPRA, PTPRU, PTRHD1, PUF60, PUM2, PUS3, PWP1, PXDN, PXMP2,
PXMP4, PYURF, QDPR, QTGAL, R3HCC1, RAB10, RAB2A, RAB3D, RAB3GAP1, RAB3IP, RAB4B, RAB8A, RAB9B, RABGAP1L, RABIF, RABL3, RACGAP1, RAD50, RAD51, RAD51AP1, RAD51B, RAD51D, RAD54L, RAP1GDS1, RAPGEF2,
RAPGEF3, RARS1, RASGRP2, RASL12, RASSF4, RASSF9, RBBP9, RBL1, RBM18, RBM20, RBM28, RBM41, RBMX, RBMX2, RBSN, RCAN2, RCSD1, RDH13, RDM1, REC8, RERG, RFC3, RFC4, RFLNA, RFT1,
RFX5, RFXANK, RGN, RGS3, RGS9BP, RHNO1, RHOBTB2, RHOT1, RIC3, RIMKLB, RINT1, RIOK2, RIOX2, RLIG1, RMDN2, RNASEH2A, RNASEH2B, RNASEL, RNF115, RNF14, RNF214, RNF216, RNF41, RNF43, RNF7,
RNFT1, RPE, RPGRIP1L, RPH3AL, RPL26L1, RPL39L, RPP21, RPP30, RPS6KA4, RPS6KC1, RPUSD3, RRAD, RRM1, RRP15, RRP1B, RSRC1, RTCB, RTEL1, RTL6, RTL8A, RTL8B, RTRAF, RWDD1, RWDD3, S1PR1,
SAAL1, SACM1L, SAR1B, SARNP, SASS6, SAT2, SAXO6, SAYSD1, SCAF11, SCAMP5, SCHIP1, SCN2B, SCRN2, SDHAF3, SDHD, SDSL, SEC13, SELENOP, SEMA6D, SENP1, SERTM2, SETD4, SETDB2, SETX, SF3A3,
SF3B3, SFRP1, SFRP5, SGCE, SH2B1, SH3BP4, SH3BP5, SH3D19, SH3GLB1, SH3RF2, SH3TC1, SH3TC2, SHARPIN, SHD, SHMT1, SHPRH, SIGIRR, SIN3B, SIPA1L1, SIRAL2, SKA1, SKA2, SKA3, SKIC8, SLC16A12,
SLC18B1, SLC19A1, SLC1A3, SLC25A12, SLC25A22, SLC25A43, SLC25A5, SLC28A3, SLC29A1, SLC29A2, SLC2A10, SLC30A5, SLC35A1, SLC35A4, SLC35B1, SLC35B2, SLC35B4, SLC35H1, SLC39A14, SLC39A3, SLC43A3, SLC46A3, SLC9A8, SLF1, SLPI,
SLX4, SLX4IP, SMARCA1, SMARCB1, SMARCE1, SMC4, SMG9, SMIM1, SMIM10, SMIM10L1, SMIM11, SMIM19, SMIM29, SMIM7, SMIM8, SMYD4, SMYD5, SNAP29, SNAP47, SNAPC3, SNAPC5, SNAPIN, SNRNP35, SNRNP40, SNRPA1,
SNRPD2, SNX1, SNX12, SNX14, SNX15, SNX17, SNX21, SNX24, SNX4, SNX5, SNX6, SORBS3, SORCS3, SP8, SPAG16, SPAG5, SPART, SPATC1L, SPC24, SPC25, SPCS2, SPEG, SPG21, SPHK2, SPIN3,
SPNS1, SPOP, SPOUT1, SPTLC2, SQLE, SRBD1, SRD5A3, SREK1IP1, SRI, SRP72, SRPRB, SRRT, SRSF1, SRSF10, SRSF3, SRSF7, SSB, SSBP2, SSNA1, SSRP1, ST3GAL4, STARD3NL, STARD7, STK16, STN1,
STON1, STRIP2, STT3A, STX1A, STX7, STYXL1, STYXL2, SUGT1, SULT1C4, SUOX, SUPT20H, SURF2, SV2A, SVBP, SVIP, SYNDIG1, SYNE1, SYNGR2, SYNJ2BP, SYNJ2BP-COX16, SYPL1, TAB1, TAB2, TADA1, TAF8,
TAMM41, TARS2, TASP1, TBC1D17, TBC1D19, TBC1D25, TBC1D32, TBC1D7, TBCCD1, TBL1XR1, TCEA1, TCF19, TCHP, TCN2, TCOF1, TEAD2, TEDC2, TERF1, TFG, TFPT, TGDS, THAP3, THAP6, THAP8, THEM4,
THEM6, THOC5, THOP1, THRA, THRAP3, THTPA, THUMPD2, THUMPD3, THYN1, TIMM10, TIPE1, TK1, TLCD5, TLE6, TLR3, TM2D3, TM9SF1, TMA16, TMBIM4, TMED1, TMEM107, TMEM125, TMEM128, TMEM135, TMEM161A,
TMEM168, TMEM17, TMEM177, TMEM18, TMEM185A, TMEM187, TMEM205, TMEM209, TMEM216, TMEM220, TMEM223, TMEM242, TMEM260, TMEM35B, TMEM53, TMEM67, TMEM71, TMEM9, TMLHE, TMSB4Y, TNFRSF12A, TNFRSF19, TNS2, TNS3, TOB1,
TOMM40L, TOMM5, TOP2B, TOP3B, TP53BP1, TPCN2, TPMT, TPR, TPX2, TRABD, TRAK2, TRAM1L1, TRAPPC3, TRDMT1, TRIM16, TRIM2, TRIM55, TRIM56, TRIM59, TRIM6-TRIM34, TRIM68, TRIP13, TRIP4, TRIP6, TRMT10B,
TRMT61B, TRMU, TSEN15, TSEN2, TSFM, TSHZ2, TSLIG3A, TSPAN10, TSPAN15, TSPAN32, TTBK2, TTC1, TTC27, TTC31, TTC38, TTC5, TTC8, TTK, TTLL1, TUBGCP3, TUT4, TUT7, TVP23B, TWF2, TXLNB,
UBAC1, UBAP2L, UBE2B, UBE2L6, UBE2T, UBE2V1, UBE2Z, UBE3D, UBE4A, UBL4A, UBL7, UBXN2A, UFL1, UFSP2, UGT1A10, UNG, UPF3B, UQCC2, URGCP, URM1, USP21, USP25, USP4, USP42, USP48,
VAMP2, VAPB, VCAM1, VCF2, VCPKMT, VEGFC, VEZF1, VEZT, VILL, VMAC, VPS13B, VPS13D, VPS29, VPS4A, VPS72, VRK2, VTI1B, VWDE, WAC, WASHC3, WASHC4, WASHC5, WDHD1, WDR18, WDR25,
WDR36, WDR37, WDR55, WDR7, WDR75, WDR76, WIPI1, WRAP73, WWOX, XKR5, XPA, XPO4, XYLT2, YARS1, YBEY, YEATS2, YEATS4, YIF1A, YIF1B, YIPF2, ZBBX, ZBED8, ZBTB3, ZBTB5, ZC2HC1A,
ZC3H10, ZCCHC4, ZCRB1, ZDHHC12, ZDHHC13, ZDHHC4, ZDHHC5, ZFAND1, ZFP36L1, ZFP57, ZFP64, ZFP82, ZFR2, ZGRF1, ZKSCAN3, ZKSCAN7, ZMYM1, ZNF106, ZNF135, ZNF140, ZNF212, ZNF22, ZNF226, ZNF233, ZNF235,
ZNF248, ZNF260, ZNF280B, ZNF280D, ZNF285, ZNF286A, ZNF311, ZNF331, ZNF334, ZNF346, ZNF354C, ZNF382, ZNF397, ZNF415, ZNF418, ZNF438, ZNF444, ZNF45, ZNF473, ZNF506, ZNF511, ZNF527, ZNF552, ZNF555, ZNF567,
ZNF568, ZNF570, ZNF582, ZNF583, ZNF587B, ZNF605, ZNF606, ZNF608, ZNF613, ZNF620, ZNF622, ZNF638, ZNF660, ZNF667, ZNF671, ZNF69, ZNF691, ZNF692, ZNF70, ZNF74, ZNF76, ZNF765, ZNF814, ZNF829, ZNF83,
ZNF84, ZNF875, ZNF879, ZNF880, ZNF883, ZSCAN12, ZSCAN16, ZSCAN18, ZSCAN26, ZSCAN32, ZSCAN9, ZW10, ZWINT, ZZZ3
